Organism: Homo sapiens
Source: Enrichr library LINCS L1000 Chem Pert Consensus Sigs
Set type: genes differentially expressed after treatment with a drug or compound
Resource: https://maayanlab.cloud/sigcom-lincs/#/Download

Up-regulated or higher (248):
AADAC, ABCA8, ABCC3, ABLIM1, ACACA, ACAT2, ACSL5, ADH1B, ADH5, ADIPOQ, ADO, AGR2, AHR, ALDH1A3, ALDOC, APOD, AREG, ARID4B, ATP1A2, BHLHE41, CANT1, CCL21, CD200, CD36, CD52,
CD55, CD79A, CD93, CD99, CEACAM5, CEACAM7, CEP170, CHGB, CLDN5, CNN1, COQ8A, COX7A1, CRABP2, CRCT1, CRNN, CRYBG1, CST1, CTSA, CXCL12, CYP51A1, DBI, DCN, DERA, DES, DHCR24,
DHCR7, DPYSL3, DSG1, DTL, DUSP4, DUSP5, DUSP6, EBP, ECM1, EDEM1, EDN3, EDNRB, EHD3, ELF1, ELK3, ELOVL2, ELOVL6, EMP1, EMP2, EPS8, ERG28, ETV4, FABP4, FABP5, FADS1,
FADS2, FASN, FBXL12, FDFT1, FDPS, FN1, FXYD3, G0S2, GAS1, GCNT3, GPA33, GPRC5A, GPX2, GREM1, GSPT2, GSTA4, HMGCR, HMGCS1, HOPX, HOXC6, HPGD, HSD11B1, HTATIP2, IDH1, IDI1,
IFITM1, IL27RA, INSIG1, IRS2, ITGB5, ITPRID2, IVL, JCHAIN, KANK1, KLK7, KRT1, KRT20, LAMA2, LAMB3, LAT2, LDLR, LGALS1, LGALS3BP, LGALS4, LMNB1, LMO2, LMOD1, LPIN1, LRP10, LRP4,
LSS, LXN, LY6D, LYPD3, MACF1, MALL, MARCKSL1, MATN2, MBOAT7, MCM2, MDFIC, MGLL, MGST2, MLPH, MMD, MMP1, MMP7, MREG, MS4A1, MSMO1, MXI1, MYC, MYH11, NES, NETO2,
NID1, NME4, NPEPL1, NR2F1, NSDHL, NSG1, NT5E, NUP85, OAS3, OPN3, ORAI3, PANK3, PDGFD, PDLIM3, PHLDA1, PHLDA2, PITPNC1, PLAC8, PLAT, PLIN2, PLIN3, PLN, PON2, PPARG, PPL,
PRSS3, PTGS2, QPCT, QSOX1, RAB11A, RAD23B, RALGDS, RFTN1, RGS5, RHCG, RNF128, RNF43, RO60, ROBO1, S100A13, S100A7, SC5D, SCD, SEMA3F, SERPINB5, SERPINE2, SFN, SFRP1, SFTPA2, SHC1,
SLC19A2, SLC20A1, SLC30A1, SLC35E2B, SLCO4A1, SLURP1, SORBS1, SORL1, SPARC, SPARCL1, SPINK1, SPINK2, SPINK5, SPRR1A, SPRR2B, SPRY1, SPRY2, SPRY4, SQLE, SREBF2, SRGN, SRPX, ST3GAL5, STON1, STUB1,
SULT2B1, SVEP1, SYNM, SYT1, TENT5A, TFF1, TFPI, TGFB1I1, TGFBR3, TIMP1, TM4SF1, TMEM97, TRIM22, TSPAN5, TSPAN7, TSPAN8, TST, TUBA1A, TUBB6, WDR45, WNK1, ZCCHC24, ZNF185

Down-regulated or lower (245):
PRTN3 RACGAP1 NME5 ATF3 MNAT1 TGFB2 CRISP2 ASNS CHST1 CP SH3BP4 PADI2 VNN1 EBAG9 CYBB ERBB4 PMM2 KAZN PENK COL4A5 MS4A3 C1QA SOD2 STATH SH3TC1
CAPN2 RUBCNL C1GALT1 CKB CA2 AGAP1 NUPR1 SORBS2 AMOTL2 DYNC1LI2 DPM1 ROGDI TAF9B RDX PLK2 DNALI1 BAD PRPS1 NR1D2 CXCL9 SLC25A14 THBS1 CDC37L1 RCAN1 NUDT3
NFATC3 CLMN CALR AURKA KRT7 SLC7A5 SPP1 CDC20 TPD52L1 PCDH9 IFT57 FAM171A1 PGAM1 SHMT2 IDO1 FRMD4B PTGES3 GLIPR1 COX7A2L PER2 GFAP DIDO1 IL33R PCLO ALDH1A1
CCNB1 COMP FTH1 CEBPG EIF3H MEF2A UGT2A3 BANF1 CYB5R2 CEP55 WFDC2 ABCC6 SPA17 PITX1 SLC3A2 RRAGD GULP1 BPI STC2 AZU1 GPR88 DDIT3 CRYAB PHGDH GNA11
EEF1E1 CAV2 DRC9 STK26 HMOX1 FOLR1 KHDRBS3 SNX7 AK1 CRISP3 EPHX1 FOXG1 COL2A1 PLEKHB1 BICC1 SELENOP ENO1 HCFC2 PAWR ASRGL1 SERPINA6 TF CEP70 ETNPPL CIT
BTG3 ACTN1 OAT KRT23 BIK PECR SDC2 IFT20 CYP4F3 FAIM PDP1 EFHD1 PRDX1 CKS2 SAT1 LMO4 EIF2S2 SPAG6 PLOD2 ENPP4 C1QB DLK1 GASK1B SLC7A7 TTLL7
HIPK3 EFHC2 CEACAM8 DLX5 CAMP EMX2 VLDLR GBP1 AGPS PFN2 RAB23 DEFA4 CXCL1 DAPK1 HSP90B1 SLC3A1 ATF4 SHTN1 CCL4 ARPP19 ODC1 PLAAT3 GNAI1 PPP1R15A ARPP21
RNF5 ALDH2 P2RY13 ABCG1 COL11A1 BPGM CXCL10 LTF COBLL1 CLC CADM1 FCER1G RHOB PSME4 PTPRD RAB32 ALOX5 PFKL TMEM47 SERPINA1 ZBBX CHAC1 IFRD1 CD14 CUEDC1
EFHC1 MLF1 COL5A1 CCNB1IP1 EIF2AK3 VCAM1 RPS5 CFAP298 PLAAT4 SIX2 HSPD1 B9D1 MUC16 CSF2RB THY1 PLAAT1 HMGB2 MMP8 RNF167 ANXA3 U2AF1 HSPA6 SMAD1 KIF20A GLS
HLA-DQA1 IKZF1 FOXC1 AUTS2 MGAM TOX DEFB1 SCGB2A1 ACKR3 VTCN1 ANO3 DNAJC6 APOBEC3A MMP13 RTN3 PDE10A FGF13 PRG2 SCRG1 APOBEC3B

Gene set: KIN001-127
